Organism: Mus musculus
Source: Enrichr library Gene Perturbations from GEO
Set type: genes differentially expressed after knockdown, knockout, mutation or overexpression of the named gene
Resource: http://www.ncbi.nlm.nih.gov/geo/

Up-regulated or higher (247):
1700038P13Rik, 1700113H08Rik, 3110027N22Rik, 9130008F23Rik, 9330118A15Rik, A630026N12Rik, AB124611, Abhd1, Adamts5, Adamts1, Adss1, AF251705, AI593442, AI845619, AK129341, Akna, Albfm1, Aldoc, Apbb3, Apobr, Appl2, Arg1, Arhgef3, Atp10d, Atp6v0d2, AU016128,
Bbs2, Bcl6, Bmpr2, Btg1, C3ar1, Cacnb4, Cadm1, Cadps2, Calca, Card6, Casp4, Ccl3, Ccl7, Ccl9, Ccrl2, Cd274, Cd300lb, Cd33, Cd52, Cd59a, Cd68, Cd83, Cd96, Cdc42bpa, Cdh2,
Cdk5rap1, Cdkn2a, Cela1, Chsy1, Cited4, Clcn3, Coxfa4l3, Cpe, Crisp1, Crisp3, Csf1, Ctsf, Cyp4a12a, Dcn, Ddit3, Ddx25, Depdc7, Dhrs3, Dlg3, Dnaja1, Dnajb1, Dnajb9, Dusp1, Dyrk3, E030016H06Rik,
Ebi3, Ecm1, Eeig1, Efnb2, Egr1, Egr2, Enc1, Eno2, Entpd1, Errfi1, Erv3, F13a1, Fam110c, Fbxl21, Fcna, Fermt2, Ffar2, Fgl2, Fos, Fosb, Foxc1, Fut8, Galnt18, Gbp10, Gbp2,
Gbp2b, Gdf15, Gfi1, Gimap8, Gm6403, Gm7694, Gm8947, Gm9484, Gng11, Gpr65, Greb1, H2-Oa, H2-Ob, H3c7, Hbb-y, Hectd2os, Herpud1, Hey2, Hgfac, Hic1, Hspb1, Hsph1, Htatsf1, Ier2, Ifi27l2a,
Il15, Itgam, Jdp2, Jun, Junb, Khdc4, Khnyn, Kifc3, Kiz, Klk1b9, Lgmn, LOC73899, Lrmda, Lrrc1, Ly6e, Mab21l1, Mafk, Malat1, Matk, Mcpt2, Mcpt4, Mfhas1, Mgarp, Mir142hg, Mir17hg,
Mmp8, Mob3c, Mturn, Myl9, Nabp1, Nalf1, Nap1l5, Ncf4, Nmb, Nos1ap, Npl, Nr4a1, Nrgn, Nrn1, Nsmaf, Nt5dc3, Nxpe4, Ogt, Otub2, P2ry1, Palld, Pdcd1lg2, Pdk1, Pdzk1ip1, Pepf,
Perp, Pgr, Phf1, Phlda1, Pira1, Plaat3, Plau, Pls3, Ccn3, Plxna2, Pmaip1, Ppp1r15a, Procr, Prss23, Pstpip1, Pxdc1, Ramp3, Rbak, Rbp1, Relb, Reps2, Rgcc, Rgs10, Rgs11, Rhob,
Rprm, Rsph9, Ryr3, S100a11, Scn1b, Scn7a, Shroom4, Skil, Slc26a11, Slc5a3, Slc6a12, Slpi, Snap47, Sncg, Spink4, Srd5a3, Sult1a1, Tacc2, Tbc1d8, Tcp11l2, Tek, Tesk2, Tgif1, Tgm2, Tlr4,
Tmem158, Tmem176a, Tmem176b, Tmem51, Tmem71, Tmtc2, Tnfsf8, Trpc6, Tshz3, Ttc17, Ulk1, Vsig10, Wwtr1, Xkr6, Xlr4b, Ypel3, Ypel4, Zfp36l1, Zfp655, Zfp988, Zscan26

Down-regulated or lower (353):
Pf4 Nudt5 Ranbp1 Eme1 Thg1l Igfbp6 Cdca8 Neil3 Cdca5 Crabp1 Nudt2 Cdc6 Ctps1 Defa3 Alg8 Cenpn Alg3 Hacd1 Nudcd2 Mlf1 Dut Rad51 Pycr1 Psmc3ip Fdft1
Prmt1 Tpsg1 Polr2l Gins1 Mthfd1 Fabp5 Trpv2 Stil Mrc1 Rad51ap1 Ccne1 Tpsab1 Cenpk Cks1b Tmem40 Zdhhc2 1500011B03Rik Sgo1 Tmem238 Ctsl Il33 Dusp14 Tedc1 Asf1b Tmem97
Pclaf Pxmp2 Pmp22 Ahcy Hddc2 BC030867 Fanca Slc33a2 Scd1 Entrep3 Top1mt Coxfa4 Bend4 Abcb6 Ncaph Lrrc75a Ncapg Lig1 Ndc80 Cenps Ankrd66 Psat1 Serpina3g Tns1 Smyd2 Rad51c
Mnd1 Efcab11 Mcm2 Ripk3 Tdrp Map3k6 Pim2 Irag1 Haus1 Itga6 Dok2 Poc1a Mettl1 Nhp2 Tk1 Erdr1x Espl1 Aurkb Hsd11b1 Spc24 Rbl1 Cd36 Lrr1 Bysl E2f7
Nt5dc2 Mcrip2 Snrpa1 Dck Mrpl23 Prpf31 Cenph 4930515G01Rik Kctd12 Hmgcs1 Bcl3 Park7 Mcm4 Blvrb Csrp3 Trip13 Cth Dhfr Shmt1 Rfc5 Mthfd1l Slc35g1 Galk1 Ung Rrp15
Ncapd2 Pola1 Chlsn Pfas Hrc Cenpw Nsl1 Mvd Ttc27 Rrm1 Bmp4 Polr1e Pebp1 Dtl Gusb Sdr39u1 Ddc Fxn Tacc3 Brca2 Hirip3 Glipr2 Bex3 Mcm3 Dnajc9
Hspb6 Cd5l Lpl Lgalsl Gcat Sigmar1 Chtf18 Gpnmb Prim1 Spag5 Cox7a1 Gm10835 Pold1 2600001M11Rik Timeless Stag3 Srm Pik3cb Ppil1 Acat3 Ltb4r1 Haus7 C1qb Asns Rrp12
Dhrs13 Shmt2 Prps1 Oip5 Isoc1 Slc43a3 Cdca7l Ocel1 Dis3 Trav6-3 Brip1 Rrm2 Fkbp3 Ctsg Fbl Tmem98 Pold2 Clspn Pnp2 Dennd3 Ctss Sh2d5 9630010G10Rik Rangrf Cdk1
Hmgn1 Knl1 Hebp1 Pole Tm7sf2 2610318N02Rik Dtymk Styk1 Clpb Gen1 Dbi Utp20 Il12rb1 Tmem87a Shcbp1 Pop1 1700042O10Rik Pbk Lss Gmnn Kntc1 Phgdh Mcm8 Knstrn Gmds
Ptp4a3 Gdpd3 Rec8 Sapcd1 Flna Focad Rab6b Nsdhl Plk4 Mcf2l Sdf2l1 Fdps Pir Tcf19 Dctpp1 Spp1 Tesc Mcm7 Fen1 Dcxr Selenoh Btg3 Cit Hmmr Zwilch
Lsm2 Ctse Uhrf1 Clhc1 Gm10609 Lrrc41 Mtap Mad2l1 Atad5 Rfc4 Ston2 Tipin Ddx39a Armc6 Trim6 Tgm1 Bckdhb Ltb Vars1 Far2 Rgs9bp Dctd Rapgef3 Wdhd1 Cenpe
Cenpi Fignl1 Erp29 Dkc1 Fads2 Dsn1 Cdca3 Fasn Mlec 2810408I11Rik Brca1 Mmp12 Nup93 F2rl3 Cad Tlcd2 Mlkl Slc25a24 Cenpa BC055324 Mcm5 Mybl2 Aldh1l2 Gtse1 Esyt3
Coq7 Metrn Tdp1 Birc5 Elovl6 Epsti1 Cd14 Bag2 Dlgap5 Gale Tedc2 Parvg Esco2 Polr1a Anxa2 Nipsnap1 Banf1 Cenpv Pus7 Rgs13 Chchd6 Cyp51 Rnaseh2c Cenpm Rbm45
Phb1 Cbr3 Lrp8 Vash1 Bcl11a Cdc45 Hmgb3 Hsd17b12 Akr1c18 Col18a1 Nup210 Melk Tpbgl Tubg1 Idi1 Cpne2 LHFP Nqo1 Mrto4 Rfc3 4930519L02Rik Dhcr7 H2bc24 Rpp40 Ifi30
4930579G24Rik Syce2

Gene set: Lat2 KO mouse GSE40731 sample 1702
Study: GSE40731
